Organism: Homo sapiens
Source: Harmonizome dataset LINCS L1000 CMAP Signatures of Differentially Expressed Genes for Small Molecules
Set type: small molecule perturbation
Association: gene-small molecule associations by differential expression of gene following small molecule perturbation
Measurement: gene expression by L1000 assay

Increased expression (6):
- CRIP1 (cysteine rich protein 1)
- FIS1 (fission, mitochondrial 1)
- POLG2 (DNA polymerase gamma 2, accessory subunit)
- TXNDC9 (thioredoxin domain containing 9)
- VCAM1 (vascular cell adhesion molecule 1)
- WT1 (WT1 transcription factor)

Decreased expression (5):
CLDN10, SERPINA5, TF, ZNF586, EGR1

Gene set: BRD-K78790801_KIN001-269_A549_24_h_3.33_um
